Organism: Homo sapiens
Source: Harmonizome dataset CM4AI KOLF21J CRISPRi Gene Perturbation Atlas
Set type: gene perturbation
Association: gene-gene perturbation associations by differential expression of gene A following perturbation of gene B
Measurement: gene expression by RNA-seq

Increased expression (209):
MOV10L1, FAM131C, SLC51B, GPR83, MYOCOS, TMEM255A, CPSF4L, GNA15, LRIT3, CPED1, RUFY4, EVPL, ARSH, OR2T8, RIN1, CLNK, NFE2, SERTM2, TMEM191B, LRRC55, SLC25A41, PAX2, CD3G, PEAR1, RRAD,
IL2RA, PON1, CD160, IL22RA2, BSND, CST9L, SLC22A13, WFDC11, SLC39A2, C2orf78, SP6, OR4D9, ZAP70, DIO3, SPINK14, ICOS, ERAP2, OR51L1, FGF7, CACNG1, TPSD1, CXCL2, BRINP3, C11orf87, KRT28,
SIGLECL1, FRK, CIMIP2C, SDR16C5, HTR3C, DOK7, WNT16, TMEM40, TREX2, PROX2, TMPRSS4, CEACAM8, KRT80, PHF24, ANGPTL8, SPDYE9, H2AC19, ZNF593OS, VCX3A, PIWIL1, SLC26A1, SLC6A4, GJA3, NTRK1, GPR4,
MEP1A, SLC22A16, TBX21, ERAS, CBLN3, LDHAL6B, MSX1, CYP3A4, SH3TC2, TBX3, AMY2A, BARHL1, CPNE8-AS1, CALHM3, TMEM132D, KRT3, DMRT2, TBPL2, KCNC2, OR3A1, PRSS54, RAD21L1, IER5L, DMRT1, VAV1,
PLGLB2, POU3F2, EPO, KCNK7, KCNK4, CAMK2B, TRIM50, CGB2, EVPLL, ISLR, RNASE11, CABP7, C8G, CST7, GP2, LCNL1, TAF7L, TPPP3, APLNR, NT5C1B, PAGE2B, PPP1R3G, CD8A, PLA2G5, DRC7,
CARNS1, SYTL4, TMPRSS12, IFNE, BPIFC, BTG4, TAS2R46, XCR1, PADI1, POU4F1, MLC1, GPBAR1, MAGEC3, SH2D1B, PSG9, FOXS1, CD3D, GOLGA8Q, SLC25A31, NKX6-2, KCNJ18, GNAT2, COQ8A, ATP6AP2, COX7A2,
ATP5PD, SMIM15, BSX, MANSC4, OLFML3, PRSS21, GTPBP10, IER3, SCX, SYN1, NACA, MSC, SLC16A8, ABCA13, P2RY2, LTBP2, FOXA2, CEL, SLC25A46, PPP1R1A, GTPBP8, GABRA4, F8A1, FAN1, MRPL34,
AP1M2, MRPL9, RHCG, LMO1, ATF4, DOP1B, ZNF529, SSR2, CNKSR1, RBM45, C5orf22, UQCRC1, GPN3, CRIP3, H3-3B, WDR54, B3GAT3, SMARCA5, PRDX3, TMEM129, ZDHHC23, ATP6V0B, RRAGA, SAR1B, NOSIP,
CENPK, KLHL20, CWF19L1, MED16, PSMB6, OPA3, TRMT2A, CHEK2, PIK3CA

Decreased expression (107):
- CLTRN (collectrin, amino acid transport regulator)
- AOAH (acyloxyacyl hydrolase)
- CD248 (CD248 molecule)
- KLF9 (KLF transcription factor 9)
- ALDH1A2 (aldehyde dehydrogenase 1 family member A2)
- AHSG (alpha 2-HS glycoprotein)
- PAX6 (paired box 6)
- SFTPB (surfactant protein B)
- HBM (hemoglobin subunit mu)
- PTPN7 (protein tyrosine phosphatase non-receptor type 7)
- MPL (MPL proto-oncogene, thrombopoietin receptor)
- TMC8 (transmembrane channel like 8)
- MMP19 (matrix metallopeptidase 19)
- NRGN (neurogranin)
- ANKRD42-DT (ANKRD42 divergent transcript)
- OR2AG1 (olfactory receptor family 2 subfamily AG member 1)
- GREP1 (glycine rich extracellular protein 1)
- FYB2 (FYN binding protein 2)
- CFAP276 (cilia and flagella associated protein 276)
- SPACA9 (sperm acrosome associated 9)
- NECTIN4 (nectin cell adhesion molecule 4)
- GOLGA6L7 (golgin A6 family like 7)
- OSTN (osteocrin)
- AGT (angiotensinogen)
- COX7A1 (cytochrome c oxidase subunit 7A1)
- HTR6 (5-hydroxytryptamine receptor 6)
- LAMP3 (lysosome associated membrane protein 3)
- RNF112 (ring finger protein 112)
- IL40 (interleukin 40)
- SNX31 (sorting nexin 31)
- PPP1R14D (protein phosphatase 1 regulatory inhibitor subunit 14D)
- MZB1 (marginal zone B and B1 cell specific protein)
- HSF5 (heat shock transcription factor 5)
- LDHD (lactate dehydrogenase D)
- ANXA9 (annexin A9)
- ARID5A (AT-rich interaction domain 5A)
- PPP2R3A (protein phosphatase 2 regulatory subunit B''alpha)
- LEFTY1 (left-right determination factor 1)
- BCL7B (BAF chromatin remodeling complex subunit BCL7B)
- CCSAP (centriole, cilia and spindle associated protein)
- ZNF582 (zinc finger protein 582)
- ABL2 (ABL proto-oncogene 2, non-receptor tyrosine kinase)
- CYP27C1 (cytochrome P450 family 27 subfamily C member 1)
- CRLF1 (cytokine receptor like factor 1)
- ZWINT (ZW10 interacting kinetochore protein)
- CETN3 (centrin 3)
- ARHGEF16 (Rho guanine nucleotide exchange factor 16)
- TRIM9 (tripartite motif containing 9)
- FAM78B (family with sequence similarity 78 member B)
- SLC35H1 (solute carrier family 35 member H1)
- MARVELD2 (MARVEL domain containing 2)
- BLTP3B (bridge-like lipid transfer protein family member 3B)
- PRMT6 (protein arginine methyltransferase 6)
- PCGF3 (polycomb group ring finger 3)
- KIRREL1 (kirre like nephrin family adhesion molecule 1)
- MAGT1 (magnesium transporter 1)
- MYO9B (myosin IXB)
- ACO2 (aconitase 2)
- FAHD1 (FAH domain containing oxaloacetate decarboxylase 1)
- PLXNC1 (plexin C1)
- LKAAEAR1 (LKAAEAR motif containing 1)
- HRH4 (histamine receptor H4)
- FAM229A (family with sequence similarity 229 member A)
- SOWAHD (sosondowah ankyrin repeat domain family member D)
- ST8SIA4 (ST8 alpha-N-acetyl-neuraminide alpha-2,8-sialyltransferase 4)
- SPTBN5 (spectrin beta, non-erythrocytic 5)
- TMED6 (transmembrane p24 trafficking protein 6)
- DYDC1 (DPY30 domain containing 1)
- CFAP74 (cilia and flagella associated protein 74)
- F11 (coagulation factor XI)
- PTPRD (protein tyrosine phosphatase receptor type D)
- MGAT5 (alpha-1,6-mannosylglycoprotein 6-beta-N-acetylglucosaminyltransferase)
- PDE6G (phosphodiesterase 6G)
- C5AR1 (complement C5a receptor 1)
- RGS19 (regulator of G protein signaling 19)
- RAB20 (RAB20, member RAS oncogene family)
- ENKD1 (enkurin domain containing 1)
- PNPLA7 (patatin like domain 7, lysophospholipase)
- CTNNA1 (catenin alpha 1)
- PPM1B (protein phosphatase, Mg2+/Mn2+ dependent 1B)
- ZNF69 (zinc finger protein 69)
- BANK1 (B cell scaffold protein with ankyrin repeats 1)
- ANAPC15 (anaphase promoting complex subunit 15)
- YWHAG (tyrosine 3-monooxygenase/tryptophan 5-monooxygenase activation protein gamma)
- SLC7A1 (solute carrier family 7 member 1)
- FGF1 (fibroblast growth factor 1)
- ACSL3 (acyl-CoA synthetase long chain family member 3)
- SIRT2 (sirtuin 2)
- NLGN1 (neuroligin 1)
- ANKFN1 (ankyrin repeat and fibronectin type III domain containing 1)
- C2CD4D (C2 calcium dependent domain containing 4D)
- SLC66A3 (solute carrier family 66 member 3)
- PEX5 (peroxisomal biogenesis factor 5)
- SLFN13 (schlafen family member 13)
- PRCC (proline rich mitotic checkpoint control factor)
- PELO (pelota mRNA surveillance and ribosome rescue factor)
- ALDH4A1 (aldehyde dehydrogenase 4 family member A1)
- LIMS1 (LIM zinc finger domain containing 1)
- BCL10 (BCL10 immune signaling adaptor)
- HPCAL1 (hippocalcin like 1)
- ADAMTS20 (ADAM metallopeptidase with thrombospondin type 1 motif 20)
- POP7 (POP7 ribonuclease P/MRP subunit)
- IRAG1 (inositol 1,4,5-triphosphate receptor associated 1)
- DNA2 (DNA replication helicase/nuclease 2)
- PARVB (parvin beta)
- AP3B1 (adaptor related protein complex 3 subunit beta 1)
- SND1 (staphylococcal nuclease and tudor domain containing 1)

Gene list: TNP2
transition protein 2 (during histone to protamine replacement).  (NCBI Entrez Gene Database, 7142)
